# BRD-A00420644_-666_VCAP_24.0_h_10.0_um

Organism: Homo sapiens
Source: Harmonizome dataset LINCS L1000 CMAP Signatures of Differentially Expressed Genes for Small Molecules
Set type: small molecule perturbation
Association: gene-small molecule associations by differential expression of gene following small molecule perturbation
Measurement: gene expression by L1000 assay

Increased expression (36):
1060P11.3 AGR2 ANKRD10 ATP1B1 BEX1 BTG1 CCL2 CCN1 CDKN1A CST1 CXCL8 DKK1 FDFT1 HERPUD1 IGFBP3 IGHD IGKC IRS2 JUN KRT18 KRT7 LDLR NFKBIA PHGDH PPARG
RELB RGS1 RGS2 RHOB S100P SLC16A4 SOX4 TAX1BP1 TFF3 TM4SF4 ZBTB18

Decreased expression (19):
- ABCA1 (ATP binding cassette subfamily A member 1)
- ADA (adenosine deaminase)
- AK4 (adenylate kinase 4)
- AMIGO2 (adhesion molecule with Ig like domain 2)
- CDH1 (cadherin 1)
- CRABP1 (cellular retinoic acid binding protein 1)
- CYP27B1 (cytochrome P450 family 27 subfamily B member 1)
- DUSP2 (dual specificity phosphatase 2)
- FRZB (frizzled related protein)
- GAL (galanin and GMAP prepropeptide)
- GSTT1 (glutathione S-transferase theta 1)
- ITGAV (integrin subunit alpha V)
- IVNS1ABP (influenza virus NS1A binding protein)
- MYC (MYC proto-oncogene, bHLH transcription factor)
- NES (nestin)
- P2RX5 (purinergic receptor P2X 5)
- PCNA (proliferating cell nuclear antigen)
- TRIM14 (tripartite motif containing 14)
- UCP2 (uncoupling protein 2)
